# CPC009 PC3 6H-naltrexone hydrochloride dihydrate-10.0

Organism: Homo sapiens
Source: Enrichr library LINCS L1000 Chem Pert
Set type: genes differentially expressed after treatment with a drug or compound
Resource: https://clue.io/

Up-regulated or higher (8):
- DDR2 (discoidin domain receptor tyrosine kinase 2)
- PTMA (prothymosin alpha)
- MYCBP (MYC binding protein)
- NPM1 (nucleophosmin 1)
- RNF167 (ring finger protein 167)
- CHAC1 (ChaC glutathione specific gamma-glutamylcyclotransferase 1)
- NRXN2 (neurexin 2)
- AAK1 (AP2 associated kinase 1)

Down-regulated or lower (6):
PLXND1 PRB1 CMPK1 CPNE3 FGFR2 MTERF3
